# HSPA8

Organism: Homo sapiens
Source: CM4AI KOLF21J CRISPRi Gene Perturbation Atlas, Harmonizome

Up-regulated genes (300):
TNK1, SLC16A14, MAMDC4, ZDHHC1, TMED8, BANP, OPRD1, RUNX3, RFK, GPX2, E2F2, FNDC7, EFCAB8, F8, TRIM34, GABRA4, MTFP1, CLEC18A, NUP62CL, ABCA2, CSKMT, ASB6, LECT2, RCN3, NPAP1,
STK31, AP4M1, DPYD, FBXO27, ACVR1C, EHD2, PLK2, GPAT3, TIGD6, VSTM4, ACTL6B, PAQR7, ZHX1, CPZ, COLGALT2, H2BC17, GRID2, GRIN3A, BTNL2, MST1R, OLA1, SLC35C1, LDHAL6A, PCDHGB2, DND1,
SYTL3, PIGH, KCNE5, QTMAN, EVI5L, CACNG6, OAS3, PANX2, ZSCAN1, SAXO4, REEP6, ZNF557, CSF1, DNAH1, GHRHR, TNFSF15, IL2RB, FBN1, NPHP1, FLACC1, RNF207, REEP4, TEN1, IZUMO2, LRRC75B,
GJC2, ZMAT1, SNCB, ACSL6, ZNF572, POLR3A, ZNF668, ERCC5, MAST3, PMVK, LRRK1, HEYL, MAP3K6, SMIM1, DNAI7, ZNF653, MARCHF11, AKT1S1, ARID5B, NOTO, KLHL32, PHETA1, SORCS2, MFAP1, RETREG2,
IGSF22, DVL2, PNMA8A, ESPNL, NTSR1, PTAFR, VAMP5, PGLYRP1, KLF16, SLC35E4, LDB3, HAS1, MAP7D2, PROX1, FAT2, ANGPTL2, C9orf152, FNDC11, BTBD19, TIMM10B, CHKB, MXRA8, NECAB2, SUSD5, APOBEC3B,
HSPA1L, HIP1, ARL13A, MEIS1, LRRTM1, ZNF383, LMO2, TMT1B, TTC24, AGBL2, HTR1D, ZNF524, BMI1, LYST, CYP3A7, CHD9NB, ACP7, PNMA6A, GRIK3, ENPP3, FOSL1, TNFAIP6, APCDD1L, TMEM139, MICAL2,
CDK2AP2, GSTM2, KCNIP3, CALB1, CD53, FAM89A, RAP1GAP, CNPPD1, RASL10A, ALKAL2, AHSP, ZNF468, CD8B, ALS2CL, OTP, THPO, ZBTB25, VIL1, PPP1R1B, FRMD1, OGN, LYPD1, SPEG, RSPH9, PRUNE2,
NOXA1, MORN3, TRIM54, RNF112, FGF23, TCP11L2, CCNE2, MTTP, SOD3, GPR150, ALOXE3, ATXN7L2, NCOR1, MYO18B, C3, TCEAL1, GAD1, ALPK1, ITPKB, SP8, EML5, MEP1A, SLC6A9, WDR91, KANK3,
SLC5A10, GPR37L1, GREM2, COL12A1, SMIM24, EVI2B, NEURL1, C1orf210, ZNF470, WNK4, PTK2B, PTGFR, CNTNAP5, PHF10, TMEM107, IBA57, RAG1, PDE12, NR2E3, CFAP418, RERGL, TRAPPC4, NADK2, CREB1, B3GALT6,
NAT1, PPP1R3E, TNNC2, ACKR4, SDCBP2, KIF7, IFIT5, ARHGEF16, CHST5, APOL2, EMILIN3, SLFN5, SYNE1, H3C4, ZNF442, ZNF630, SH2D4A, RASGRP2, PLA2G7, ANGPTL1, HCFC2, MYL3, NDUFB1, GSTT2B, CCDC200,
DOK3, LSMEM2, NUTM1, AVPI1, UVSSA, TNC, CTDSPL2, ADAM12, CFP, PDE6C, TBC1D9, H1-1, NAIF1, SPMIP6, SYT15B, EFNB1, GPR83, FIG4, ENDOG, PLPPR2, RASGEF1C, WIF1, PDGFRB, TOR4A, SLC35F6,
CSAD, TCEAL8, BMP8B, SLC60A1, SEC22C, FOXO6, MARVELD1, CD19, SPIN2B, SMIM10, KCTD12, ZBTB17, TSEN54, MST1, BACE1, SLC4A5, CTAGE9, FGF1, LHX8, UNC93B1, LIG4, ALDH3B2, NFKBIL1, FAM53A, ATP7A
